Organism: Homo sapiens
Source: Harmonizome dataset CMAP Signatures of Differentially Expressed Genes for Small Molecules
Set type: small molecule perturbation
Association: gene-small molecule associations by differential expression of gene following small molecule perturbation
Measurement: gene expression by microarray

Increased expression (98):
A4GNT AADAC ACRV1 ALDOAP2 AMPH ANGPTL2 ARFGEF2 ARHGEF38 BMP1 BMP8B C11orf21 CACNB2 CALD1 CAMK4 CCL19 CCL23 CD58 CD84 CIITA CNPY4 CPED1 CR1 CROCC CYP3A5 DAB2
DGCR8 DLK1 DMP1 DNAJB5 DOK4 ECE1 EDA ERC2-IT1 ERO1B FABP3 FAM66D FCMR FUT6 GPR137 GRIP2 HGF IFI6 IL18 IL1RN JMJD6 KIT KRT83 LIPE LRRC15 LYVE1
MAOA MAPK7 MIR622 MLN MLXIPL MRPS12 MTCL2 MUC5AC MYO7B NDUFA2 NLRP3 NMBR NR2F1 OPCML PBXIP1 PCDH7 PIK3IP1 PKNOX2 POLM PRTN3 PSG6 PTPN12 PVR RAB6B RAP1GAP
RARRES2 RASGRF1 RXRB SATB2 SHFL SIPA1L3 SLC2A1 SLC52A1 SLCO2A1 SLURP1 SP140 SSX1 STAB1 SYN3 THY1 TIMM8A TIMP4 TJAP1 TRAPPC9 URB1 ZBTB22 ZNF280A ZNF639

Decreased expression (99):
ACAD10 ADM AHNAK2 AOC2 ATP8B2 BAHD1 BCL11B CACNA1H CD83 CDK3 CDON CEACAM4 CEP97 CLDN17 CNNM1 CNR2 COPZ2 CTSF DMTN DNMT3A EN2 ENTPD5 ERCC6 ERN2 FAM76A
FBXL2 FGF23 FGL1 FKBP8 GBP2 GIT1 GPC3 GPR21 GRPR GUCY1B2 H2AC14 HDAC11 HOXA4 HOXC8 HS3ST3A1 IDI2-AS1 IFT22 ISG20 KREMEN2 LINC00597 LMX1B LZTFL1 MACF1 MED9 MPP3
NIPAL2 NKX3-2 NUDT18 OLFML2A PC PCDHA5 PCYT2 POLL PORCN PRF1 PRODH PRPH PTDSS2 RAB30 SALL2 SCGB2A2 SERPINE2 SIGLEC15 SIPA1 SLC17A2 SLC38A12 SLC3A1 SLC68A1 SLC8B1 SMG1
SPAG7 SPTBN2 ST3GAL5 TBC1D19 TESC TGFB1I1 TMCC2 TMEM242 TOP3B TOR4A TRAPPC11 TRAPPC14 TRDMT1 TRPM4 VWA1 WDR62 WLS YY2 ZC3H3 ZFHX4 ZNF136 ZNF205 ZNF532 ZNF551

Gene set: heliotrine-6035
